Organism: Homo sapiens
Source: Enrichr library LINCS L1000 Chem Pert
Set type: genes differentially expressed after treatment with a drug or compound
Resource: https://clue.io/

Up-regulated or higher (65):
SLC12A2 VTCN1 HNMT ALDH1A3 HMGA2 CAV1 RRAGD ZNF91 CLEC2B NAV2 EFNA1 AHNAK2 H1-0 LCN2 SGK1 BIK CD24 CTSK IGL GPNMB ACKR3 ERBB3 ST6GALNAC2 BNIP3L BTG1
IGF1R CCNG2 RPL37A RAB40B CFB DDX17 KDM3A FOXO4 RGS1 SYNM MT1X SH3BGRL RGS5 BTG2 EPHB2 PIK3IP1 H2AC6 AMIGO2 ATP9A TBC1D16 MAFB C14orf132 GBP2 RGS2 MT1F
SVIL KLK10 MAGED2 TRIOBP SOX4 PNRC1 TXNIP FGFR1 SYNE2 ZFPM2 FYN ZFP36L1 MXI1 SELENOP SLC38A1

Down-regulated or lower (31):
SCG2, LAMP3, CALR, S100A8, GAL, ADRB2, FAS, ODC1, TLR4, CRIM1, FOS, ASNS, TSPYL5, RCAN1, NDNF, CA2, MCM10, CHN1, PTGS2, CCL19, NQO1, PPARG, NOTCH2, SLC1A3, PLAC8,
TUBB4B, TUBB2A, LPL, MALT1, FCER1A, POSTN

Set: LJP006 MCF7 24H-GSK-1904529A-0.37
